Organism: Mus musculus
Source: Enrichr library RNAseq Automatic GEO Signatures Mouse
Set type: genes differentially expressed between conditions of a GEO RNA-seq study

Up-regulated or higher (250):
Mtmr11, Gcg, Lhx9, Napb, Btla, Mctp1, Gm14410, Lamb2, Lrrn2, Tlcd4, Tram1l1, Bbs9, Oca2, Acvr1c, Ntng2, Chst8, Fzd10, Uncx, Sipa1l2, Dnah5, Mamld1, Arpp21, Inpp5f, Zc3h12c, Eml5,
Neurod4, Nwd2, Irx6, Spock1, Abcg4, Nr4a2, Luzp2, Nbea, Rfx4, Hoxa7, Prkg2, Rab3c, Trpm1, Nol4, Ndp, Pam, Chrnb2, Sez6l, Nr3c2, Pex5l, Nell2, Tshz3, Fat3, Fgf11, Rab3a,
Otor, Scrt1, Hoxb4, Fmn2, Nkain4, Ptprd, Psd3, Col8a1, Il1rap, Brsk2, Epha5, Plcxd3, Elfn2, Tmtc2, Fam161a, Ppfia2, Gpm6a, Sema3c, Scg3, Grid1, Sv2b, Plppr4, Trhde, Gm20482, Lmo4,
Gabrb2, Dmxl2, Srrm3, Nova1, Vta1, Pbx3, Nim1k, Grb14, E130308A19Rik, Gfral, Gpr88, Cntn1, Gm45062, Hdac9, Samd5, Kcna2, BC064078, Cartpt, Sptssb, Nrxn1, Nkx6-1, Agap2, Srgap3, Rnf150, Pax5,
Chgb, C1ql4, Apc2, Stk33, Neurog2, Unc5d, Astn1, Irx2, Ptprn2, Pou3f3, Nrcam, Lmo3, Tph2, Izumo4, Galnt17, Lin7a, Cdkn2c, Golga7b, Klhl29, Myo16, Negr1, Sorcs1, Sox14, Ttc28, Myt1,
Grm4, Pcdh9, Zfp663, Ncam1, Clvs1, Spats2l, Nacad, Tmem232, Rbm46, Kcnd2, Csrnp3, Rnf152, Fgf12, Ebf1, Atosa, Lrrn3, Gpm6b, Synpr, Scrn1, Ap3b2, Phf24, C9orf72, Rgs7, Pcdhb8, Pclo,
Gabrg3, Cntn3, Rhox2b, Adgrv1, Arnt2, Sost, Ptpro, Sema5b, Dync1i1, Cpne4, Nmu, Dgkb, Epha3, Neurog1, Hspa4l, Npy1r, Cacng5, Pld5, Kcnma1, Syt1, Dlx6, Tnfrsf11b, Plcl1, Kcnh5, Rnd2,
Grik1, Pcdha1, Nrg3, Hycc1, Nhlh1, 9330132A10Rik, Arhgap18, Adgrl3, Camk2n1, Clstn2, Cp, Lonrf2, Zfp804b, Map2, C1ql2, Nlrp5-ps, Onecut2, Myo18b, Gm28438, Dcc, Csmd2, Rtn1, Dlx5, Hivep2, Pde1a,
Colgalt2, Epha4, Chrna3, Srrm4, Pcp4l1, Trib2, Slc8a2, Rnd3, Prdm13, Klhl5, St18, Slc1a2, Glrb, Cpe, Tbx18, Grin3a, Satb2, Frmpd4, Adgrg6, RP23-202K1.1, Pcdhb2, Adcy2, Cntfr, Trpc4, Vax2,
Snap91, Gdap1, Gprin3, Asxl3, Olfm2, Ptpn5, Mcc, Kctd12, Ssbp2, Anxa10, Ptprz1, Nalf1, Lrrn1, Cacna2d1, Lypd1, Atp6v0e2, Cited4, Ndst3, Tmem121b, Fam227b, Pcdhb6, Fam219a, Plcl2, Tecta, Pou3f4

Down-regulated or lower (250):
2610528J11Rik, 2810459M11Rik, Abca9, Acer2, Actb, Adam19, Adi1, AF529169, Afap1l2, Afdn, Agmo, Ahdc1, Aimp2, Ak4, Aldoa, Alpk2, Amn, Ankrd27, Aprt, Arhgap27, Arhgef19, Arrdc1, Atp1a1, B4galnt3, BC021767,
Bcar1, Bcl2l11, Bmp6, Ca12, Ca4, Calcr, Camsap3, Carm1, Ccdc85c, Cd276, Cdc37, Cdca8, Cdcp1, Cdh1, Cdh3, Cecr2, Cemip, Cep170b, Cgn, Cmtm4, Cndp2, Cnksr3, Coro2a, Cpox, Cpsf1,
Cthrc1, Cubn, Cxcl10, Cyp2j9, Cyyr1, D330020A13Rik, Dab2, Ddx60, Dnmt3b, Dpp4, Dram1, Dusp2, Eef2k, Ehd4, Entpd6, Esrp1, Ets2, Etv2, Ezr, F11r, F2, Fam169b, Fbxo21, Fkbp1a, Flt4,
Foxp4, Fzd7, Gapdh, Gcsh, Gfpt2, Gga2, Gja1, Gjb1, Gldc, Gm10132, Gm10157, Gm10171, Gm13464, Gm3164, Gm4735, Gm5254, Gm5537, Gm5739, Gm5855, Gm7545, Gm8055, Gm8356, Gm9341, Got2, Grb7,
Gstp1, H2-T7, H6pd, Habp2, Hdac6, Hdgf, Hk2, Hmga1b, Hook2, Hrh1, Hs6st1, Hspg2, Iqgap1, Kat2a, Klb, Klhdc3, Klhl21, Klk13, Lad1, Ldb2, Ldha, Lin28a, Llgl2, Lmnb1, Lmo7,
Lrp2, Lrrc38, Mfap3l, Mif, Mrps6, Ms4a4d, Mthfd1l, Mutyh, Nav1, Nectin1, Net1, Nherf1, Nherf4, Ninl, Noc2l, Nostrin, Notch2, Npl, Nr6a1, Nt5dc2, Otx2, Pacsin2, Pak4, Pask, Pcbp1,
Pcdh1, Pfkfb3, Pfkl, Pgam1, Pgam1-ps2, Ggt1, Phlda2, Pik3ap1, Pkm, Pkmyt1, Pla2g12a, Plekha1, Plekhg1, Pls1, Pom121, Ppfibp2, Ppp1r13l, Ppp1r16b, Ppp1r1a, Prdx6, Prmt2ip, Proser1, Prr5l, Prss22, Ptprf,
Pus7, Pvr, Rassf3, Rbbp8nl, Rbpms, Rhbdf2, Rhpn2, Rnf19b, Rps6ka1, Rps6ka2, Rrbp1, Sac3d1, Sall2, Samhd1, Scd1, Sema6a, Shank3, Shroom3, Slc11a2, Slc16a3, Slc26a2, Slc2a1, Sms, Smtn, Smtnl2,
Snrpa1, Snx8, Soat2, Sox7, Spata13, Spry1, Sptb, Srf, Srgn, St14, St6gal2, Sulf1, Syde2, Tarbp1, Tasor2, Tbl2, Tceal6, Tcf23, Tcf7l1, Tfec, Tgif1, Tgtp1, Tjp2, Tkt, Tlcd3b,
Tmem125, Tnk1, Tns2, Trib3, Trim54, Trip10, Trmt112-ps2, Tspan4, Tspear, Ttll12, Tuba8, Tubb5, Tunar, Tyro3, Ubqln1, Uck2, Usp10, Usp2, Vars1, Vwa2, Wwc1, Yap1, Zcchc3, Zfp217, Zfp36l2

Gene list: Pou3F1 Neural Commitment External GSE54569 1
Study: GSE54569
